Snhg5 Migration Invasion Epithelial-Mesenchymal GSE143766 1
Homo sapiens, Enrichr library RNAseq Automatic GEO Signatures Human

Study: GSE143766
Set type: genes differentially expressed between conditions of a GEO RNA-seq study

Up-regulated or higher (250):
KIAA1143, NOS1, EIF2AK3, DSG2, TIMM8A, ATP9A, ZBTB26, GIPR, HSPA4L, ANKRD20A19P, GCOM1, MTCP1, PRKCI, SORL1, AMOTL1, SLC22A3, SCAI, PCDHA11, LRP12, ZNF664, RPL21P75, ALS2CL, AC005336.4, MTRNR2L6, TRPV3,
SYS1-DBNDD2, EFHC1, GPRASP3, KLHL27, FGD4, CNTN1, CEP120, ELMOD2, RPS6KA3, NPIPA7, LGSN, CSMD3, ETV1, LRRK2, AGPAT5, PYGO1, RP11-496H1.1, PFKFB2, THAP12, CUL3, SNX14, LINC00674, KSR2, CTC-435M10.3, TRAK2,
ZNF354A, CALU, MTCO1P12, C5orf63, HTATSF1P2, SLC9A2, CERK, ABHD14A-ACY1, FAM110C, SLC16A7, TRAPPC11, EML5, SBNO1, ZNG1A, SLC16A14, PDZD8, FASTKD1, MTM1, UPF3AP1, PYURF, GPATCH11, LRP1, MAPK6, NAP1L2, RHOQ,
LONRF1, RWDD2A, TRPC1, MTRNR2L8, SEMA4A, RPL4P3, C10orf55, RHEBP2, ITGB1, FRG1CP, BTNL9, MIB1, GPCPD1, AP003419.11, TMEM67, ITGAV, IQCN, ZMAT3, PAQR3, KLHL4, GREB1, SLC38A1, RP4-800G7.3, FRA10AC1, TAF9B,
MYZAP, HORMAD1, GTF2H2C, AGTPBP1, RP11-507K12.1, FBXO3, MYO5C, ABHD1, TRPC6, RPL17-C18orf32, PRKCA, RBM44, LDHAP4, GIN1, PLCXD3, MTRNR2L1, DENND1B, EDEM3, PPIAP22, APPL2, TDRP, HOMER2, EVI5, LONRF2, MAST4,
GREB1L, PPP1R14BP3, CYP2R1, SGCD, STK26, ATG4C, ITGB1P1, KRAS, MYCBPAP, MAGI1, ZDHHC20, LRRC37A16P, PRKAR2A, GULP1, RP11-1223D19.2, AC013264.1, RHOBTB1, HBS1L, SLC35D1, CIBAR1, MIGA1, ZBED11, SUCLA2, AMD1, ANKEF1,
NRAS, RPS6KA6, GABPB2, ATP6V1A, MACC1, FLVCR1, SLC26A2, TMEM167A, ACO1, SLC25A16, LMBRD2, PRMT9, PRODH, NRG4, PIP4K2A, SLC4A7, ZC2HC1A, KIF1B, DENND10P1, ALDH1A3, INSIG2, FERP1, LPGAT1, ACAP2, FSIP2,
RP11-497H16.5, LYRM7, CEP20, ZNF449, AGO3, SYNPO2, KLHL36, CEBPZOS, ASB14, ADGRA3, TGFBR1, UFL1, LNX1, NAP1L1P1, CTD-2550O8.5, ZNF487, CARNMT1, STX1B, PJA2, USP12, EEF1A1P16, RAD17, AC013461.1, ATP2C2, SREK1IP1,
RP11-113D6.10, RAB27B, HMGA1P8, B4GALT6, MAP7D3, MPHOSPH8, PEX1, NADK2, RP11-762I7.5, RBBP9, UBLCP1, TP53INP2, GPAM, SOS2, RNGTT, ATP2B4, RP11-382A20.3, PGK1P2, ZNF397, GLS, SPOPL, BMI1, SETD7, SNRNP48, MFAP3L,
CHCHD7, CREB3L2, GUF1, MFNG, RPS26P6, GAN, RRM2B, GMFB, PREPL, STOX2, MFN1, CLCN5, CHIC1, NOXRED1, KCNAB1, ATP2B1, RP11-134G8.6, DNAJC3, PLS1, TMC7, P2RY1, ATP6V1C1, C9orf72, ABITRAM, INPP5A

Down-regulated or lower (250):
ADGRE1, ADPRS, AMBRA1, ANO7L1, APOBEC3B, APOBEC3F, APOL1, APOL2, APOL3, APOL6, ATP10A, BATF2, BCL2L13, BCO1, BST2, BTC, BTN3A1, BTN3A3, C17orf67, C1R, C1S, C4orf33, CARINH, CASP1, CASP7,
CCL5, CD274, CD38, CD68, CDK18, CEACAM1, CFB, CFH, CH25H, CIMAP1B, CLDN23, CLTRN, CMPK2, CMTR1, CNP, CRYBG1, CXCL10, CXCL11, CXCL16, CYP2J2, DAB2IP, DDO, DHX58, DLL1, DNPEP,
DTX3L, EDN1, EHD4, EPSTI1, ERAP1, ETV6, ETV7, FBXO6, FLT3LG, FMR1, GBP1, GBP1P1, GBP3, GBP4, GBP5, GIMAP2, GLI3, GMPR, GRINA, GSDMD, GTPBP1, GTPBP2, HAPLN3, HELZ2, HERC5,
HERC6, HES4, HES7, HIP1R, HLA-A, HLA-B, HLA-C, HLA-E, HLA-F, HMOX1, HSH2D, ID4, IER2, IFI16, IFI27, IFI30, IFI35, IFI44, IFI44L, IFI6, IFIH1, IFIT1, IFIT2, IFIT3, IFIT5,
IFITM1, IFITM2, IFITM3, IFNB1, IFNL1, IFNL2, IFNL3, IL15RA, IL18BP, IL22RA1, IL4I1, IRF1, IRF2, IRF7, IRF9, ISG15, ISG20, ISY1-RAB43, JADE2, L2HGDH, LAMP3, LAP3, LGALS3BP, LGALS9, LMO2,
LY6E, MASTL, MDK, MFSD12, MLKL, MLLT6, MOB3C, MOV10, MX1, MX2, MYD88, N4BP1, NAPA, NCOA7, NFE2L3, NFIX, NLRC5, NMI, NT5C3A, NUB1, OAS1, OAS2, OAS3, OASL, OGFR,
OR52K3P, PABIR3, PARP10, PARP12, PARP14, PARP9, PDCD1LG2, PDGFRL, PDZD2, PHACTR4, PHF11, PI4K2B, PIK3AP1, PKDCC, PLEKHA4, PLSCR1, PML, PNPT1, PPM1K, PRH1-PRR4, PRKD2, PRRG4, PSMB10, PSMB8, PSMB9,
PSME2, RASGRP3, RASSF10, RBCK1, RET, RNF19B, RNF213, RP11-561B11.2, RP11-717K11.2, RSAD2, RTP4, RUBCN, S1PR2, S1PR3, SAMHD1, SEC16B, SERPINB9, SERPING1, SHFL, SIDT1, SIX1, SLC12A7, SLC15A3, SLC25A28, SLC2A12,
SLC8A2, SOCS1, SOX9, SP100, SP110, SP140L, ST8SIA4, STARD4, STAT1, STAT2, TAP1, TAP2, TAPBP, TAPBPL, TDRD7, TENT5A, TGM2, THEMIS2, TLR3, TMEM106A, TMEM229B, TMEM62, TNFRSF1B, TNFSF10, TNFSF13B,
TRAFD1, TRANK1, TREX1, TRIM14, TRIM21, TRIM22, TRIM25, TRIM26, TRIM34, TRIM38, TRIM5, TRIM69, TTC39B, TTLL6, TYMP, UBA7, UBE2L6, UNC93B1, USP18, WARS1, XAF1, ZBP1, ZBTB42, ZNF296, ZNFX1
